# ricinine-2505

Organism: Homo sapiens
Source: Harmonizome dataset CMAP Signatures of Differentially Expressed Genes for Small Molecules
Set type: small molecule perturbation
Association: gene-small molecule associations by differential expression of gene following small molecule perturbation
Measurement: gene expression by microarray

Increased expression (99):
TGFA, SPHK1, CRTAM, RUNDC3B, ARMCX4, ZNF771, PI4K2A, SKAP1, NTRK1, RIBC2, CLDN3, SCGB2A1, PECR, PEAK1, APAF1, RAPGEF2, SH2D3A, KIR2DS1, MTARC1, SYNJ1, KCNN1, H3C8, CYP3A43, ZZEF1, OTOF,
PCDH11X, CACNB1, ALOXE3, CA7, RAB6A, SIRT5, TLX3, BTF3P11, FOLH1, MAPK8IP2, THPO, ZNF280B, IL12RB1, FBLN1, CEACAM5, TDRD1, EPS8L1, DIAPH2-AS1, DMP1, NDOR1, CHRNA4, FLT1, RPL10L, IL22, CNIH3,
ATP6V0A1, KLF12, ZNF235, TADA3, DAPK3, EIF3F, APBA2, RIPOR1, LTBP2, PDE1C, IL11, CGA, LPP, TM4SF4, NCKAP1L, KMO, FGFR2, LIM2, EN1, ZSWIM8, ATP8B2, RBFOX1, ZER1, FGF17, ELF3,
RRAGB, FGF18, ARHGAP33, TYRO3, CTDSPL, CLUL1, NRP1, NFKBIL1, EFCAB11, SPAG4, CDHR1, CLSTN2, INPP4A, JHY, RAB26, BMP8B, YOD1, IZUMO4, PPFIA2, BEND5, FHL1, EIF1AY, ARHGAP35, CD209

Decreased expression (100):
FKBPL, PLEKHG6, PLEKHM2, ANKRD13C-DT, GLTP, RNF25, CD70, APOLD1, BCORL1, MBTPS2, CLCF1, KCNK5, RNASEL, ENTPD6, IPPK, ZNF408, PDZD7, SEMA3G, SPIDR, PCDHGB5, FAM120C, NACA2, OPA3, LTBR, CHRNB1,
NDST2, CTSO, INF2, XAB2, TMA16, PRAF2, MICALL2, PER1, STAG3L4, THEM6, PLPPR3, NNAT, CCNT1, ALDH2, HAAO, MOSPD3, SCUBE3, LAX1, TOM1, KCNMB1, KANSL1L, LSM14B, MTSS2, FKBP14, ME3,
TRPV1, GALE, MAP3K20, KLF1, KDM5C, KCTD15, MICOS10P1, SPATA2L, ZNF768, PAK1, ULK1, XKR8, RPA4, MINDY3, CLEC2D, ZNF32, ASB13, SNX16, HCG4, GPATCH3, GEMIN8, RPL23AP7, LOC202181, ASPN, PLTP,
ARID5A, GNG3, NT5M, COL19A1, MYH15, LYPLA2P1, NLK, STEAP3, CHML, SELENOW, EEIG1, SLC16A6, FLRT2, CIDEC, DFFB, STEAP4, APOL6, ANKRD55, INO80D, ENO3, CPNE7, DIP2A, HP, ELMO3, POLM
